Organism: Homo sapiens
Source: Harmonizome dataset Tahoe Therapeutics Tahoe 100M Perturbation Atlas
Set type: drug perturbation
Association: gene-drug perturbation associations by differential expression of gene following drug perturbation
Measurement: gene expression by RNA-seq

Increased expression (100):
LMO7, DNAJC15, INTS6, DSCAML1, SPTBN1, TOX3, ERN1, MYO1E, RNF213, SIPA1L2, CYP3A5, LRCH1, NCEH1, DPP4, AKAP13, TUFT1, PLAUR, DUSP10, VCL, PLSCR2, LURAP1L, SHB, SMAD3, ANXA2, ELOF1,
SYNE2, TNFRSF21, SOD2, TNFAIP3, DST, HCN1, EPS8, VMP1, ST14, HIVEP2, EFNB2, EREG, MCL1, KYNU, EZR, KRT23, MCU, NABP1, NFAT5, DIP2B, ZSWIM6, OCLN, RSAD2, SDC4, GAREM1,
EXT1, RND3, XDH, FHIT, NFKBIZ, UBAP2, SCNN1A, STS, CDHR2, CATSPERB, TRIM22, TMC5, PPP1R15A, IMMP2L, GULP1, CRIM1, MGAT4A, CCNG2, RBM47, SPTAN1, BCL6, OAS3, CACHD1, POF1B, EPB41L5,
YAP1, WEE1, SULT1C4, FNIP2, DUSP16, TRIB1, LARP4B, ZHX2, FAM120A, MUC13, RFX2, PLEKHA4, UBAP2L, PCCA, F2RL1, ARRDC3, IFIT1, CFLAR, PDLIM5, ATF7IP2, SERPINB5, LNX1, C3orf52, CEMIP2, SLC20A2

Decreased expression (100):
- B2M (beta-2-microglobulin)
- TPT1 (tumor protein, translationally-controlled 1)
- GAPDH (glyceraldehyde-3-phosphate dehydrogenase)
- HSP90B1 (heat shock protein 90 beta family member 1)
- PTMA (prothymosin alpha)
- HLA-B (major histocompatibility complex, class I, B)
- HSPA5 (heat shock protein family A (Hsp70) member 5)
- ZMYND8 (zinc finger MYND-type containing 8)
- RPS6 (ribosomal protein S6)
- LYZ (lysozyme)
- LCN2 (lipocalin 2)
- BTBD9 (BTB domain containing 9)
- FTL (ferritin light chain)
- GMDS (GDP-mannose 4,6-dehydratase)
- PABPC1 (poly(A) binding protein cytoplasmic 1)
- TXNIP (thioredoxin interacting protein)
- EIF1 (eukaryotic translation initiation factor 1)
- RPL35A (ribosomal protein L35a)
- PDIA3 (protein disulfide isomerase family A member 3)
- AHI1 (Abelson helper integration site 1)
- RHOBTB3 (Rho related BTB domain containing 3)
- LOC102724023 (glutamine amidotransferase class 1 domain containing 3B)
- P4HB (prolyl 4-hydroxylase subunit beta)
- TMSB10 (thymosin beta 10)
- NDRG1 (N-myc downstream regulated 1)
- RPL23 (ribosomal protein L23)
- SCD (stearoyl-CoA desaturase)
- IFI6 (interferon alpha inducible protein 6)
- ZKSCAN1 (zinc finger with KRAB and SCAN domains 1)
- UBR2 (ubiquitin protein ligase E3 component n-recognin 2)
- LOC112694756 (uncharaterized LOC112694756)
- PRRC2C (proline rich coiled-coil 2C)
- ASH1L (ASH1 like histone lysine methyltransferase)
- PAN3 (poly(A) specific ribonuclease subunit PAN3)
- N4BP2L2 (NEDD4 binding protein 2 like 2)
- PKM (pyruvate kinase M1/2)
- ENO1 (enolase 1)
- RPL34 (ribosomal protein L34)
- IFI27 (interferon alpha inducible protein 27)
- RRBP1 (ribosome binding protein 1)
- RPLP1 (ribosomal protein lateral stalk subunit P1)
- EPCAM (epithelial cell adhesion molecule)
- H1-0 (H1.0 linker histone)
- RUNX1 (RUNX family transcription factor 1)
- ERO1A (endoplasmic reticulum oxidoreductase 1 alpha)
- ZMYM2 (zinc finger MYM-type containing 2)
- CANX (calnexin)
- RPS8 (ribosomal protein S8)
- GOLGB1 (golgin B1)
- UBC (ubiquitin C)
- PTBP3 (polypyrimidine tract binding protein 3)
- RPL19 (ribosomal protein L19)
- PRKCA (protein kinase C alpha)
- NCOR1 (nuclear receptor corepressor 1)
- GOLGA4 (golgin A4)
- RPL7L1 (ribosomal protein L7 like 1)
- PGK1 (phosphoglycerate kinase 1)
- FTH1 (ferritin heavy chain 1)
- CHST11 (carbohydrate sulfotransferase 11)
- ARID4B (AT-rich interaction domain 4B)
- HLA-A (major histocompatibility complex, class I, A)
- YWHAZ (tyrosine 3-monooxygenase/tryptophan 5-monooxygenase activation protein zeta)
- GCC2 (GRIP and coiled-coil domain containing 2)
- ABHD2 (abhydrolase domain containing 2, acylglycerol lipase)
- C6orf132 (chromosome 6 open reading frame 132)
- GFPT1 (glutamine--fructose-6-phosphate transaminase 1)
- P4HA1 (prolyl 4-hydroxylase subunit alpha 1)
- S100A6 (S100 calcium binding protein A6)
- SLC38A1 (solute carrier family 38 member 1)
- PATJ (PATJ crumbs cell polarity complex component)
- SPATA13 (spermatogenesis associated 13)
- ACBD3 (acyl-CoA binding domain containing 3)
- ELF3 (E74 like ETS transcription factor 3)
- HLA-C (major histocompatibility complex, class I, C)
- RPS19 (ribosomal protein S19)
- PARP4 (poly(ADP-ribose) polymerase family member 4)
- RPL12 (ribosomal protein L12)
- MORF4L2 (mortality factor 4 like 2)
- RNF149 (ring finger protein 149)
- DLG1 (discs large MAGUK scaffold protein 1)
- DSTN (destrin, actin depolymerizing factor)
- CALR (calreticulin)
- RBM39 (RNA binding motif protein 39)
- RPL11 (ribosomal protein L11)
- NIPBL (NIPBL cohesin loading factor)
- GNAS (GNAS complex locus)
- ZFP36L1 (ZFP36 like 1 zinc finger CCCH-type)
- RNF43 (ring finger protein 43)
- RPS24 (ribosomal protein S24)
- PERP (p53 apoptosis effector related to PMP22)
- ATP1B1 (ATPase Na+/K+ transporting subunit beta 1)
- NF1 (neurofibromin 1)
- NUCKS1 (nuclear casein kinase and cyclin dependent kinase substrate 1)
- CDC42BPA (CDC42 binding protein kinase alpha)
- ITGA6 (integrin subunit alpha 6)
- MSI2 (musashi RNA binding protein 2)
- TM9SF2 (transmembrane 9 superfamily member 2)
- TTC3 (tetratricopeptide repeat domain 3)
- MAP7 (microtubule associated protein 7)
- EGLN3 (egl-9 family hypoxia inducible factor 3)

Set: Selinexor _COLO 205
Selinexor perturbation in COLO 205 cell line (Tahoe Therapeutics)
